# CB-92-VC05_1uM

Organism: Homo sapiens
Source: Harmonizome dataset NIBR DRUG-seq U2OS MoA Box Gene Expression Profiles
Set type: drug perturbation
Association: gene-drug perturbation associations by differential expression of gene following drug perturbation
Measurement: gene expression by RNA-seq

Dose=1uM, Betp, covalent positive allosteric modulator of GLP1R targeting GLP1R (Novartis, 49868481)

Increased expression (3):
GBP5 RPL41 VAPA

Decreased expression (1):
- FAM111A (FAM111 trypsin like peptidase A)

Link: https://pubchem.ncbi.nlm.nih.gov/compound/49868481
